# Fingolimod (hydrochloride)_NCI-H1792

Organism: Homo sapiens
Source: Harmonizome dataset Tahoe Therapeutics Tahoe 100M Perturbation Atlas
Set type: drug perturbation
Association: gene-drug perturbation associations by differential expression of gene following drug perturbation
Measurement: gene expression by RNA-seq

Fingolimod (hydrochloride) perturbation in NCI-H1792 cell line (Tahoe Therapeutics)

Increased expression (100):
NAMPT, GOLGA4, HIVEP2, SMAD3, DSCAM, RBM39, NAV2, TTC3, HIF1A, DOCK5, RBMS3, CD55, RPS2, NPM1, NGLY1, ZCCHC7, ATP13A3, BASP1, VEGFA, SEC23A, USP34, NBAS, ESYT2, CTNND1, KDM3A,
CALU, CLTC, SPAG9, TAF1D, PTPN12, ITCH, YEATS2, VMP1, SRP54, ZNRF1, KDM2A, ZFC3H1, TNIP1, LRRC49, PPFIBP1, AKAP12, COPB1, CDK19, COG5, ELL2, PTEN, GOLT1B, SETD5, RAB8B, KMT2E,
FNIP1, MYH9, ZC3H12C, CCNY, POM121C, MINDY2, TPR, HNRNPA1, MON2, OFD1, TMEM165, ELP2, PELI1, FAM13A, BACE2, EFNA5, GOLGA3, FHIP1A, SS18, HNRNPU, P4HA1, ANKRD36, TP53BP1, NR3C1, MARK3,
ANKRD17, MSN, AKAP9, XPO1, POM121, DMXL2, PID1, LUC7L3, B4GALT5, BNIP3, CLINT1, EIF2AK3, ACTR3, CD109, TMEM263, GFPT1, DOCK4, ANKIB1, BCLAF1, CDCP1, GOLPH3, LRRC8C, NPC1, FAM219A, SEC31A

Decreased expression (100):
- GAPDH (glyceraldehyde-3-phosphate dehydrogenase)
- FN1 (fibronectin 1)
- VIM (vimentin)
- TMSB10 (thymosin beta 10)
- CXCL8 (C-X-C motif chemokine ligand 8)
- HMGA2 (high mobility group AT-hook 2)
- SDK1 (sidekick cell adhesion molecule 1)
- PSD3 (pleckstrin and Sec7 domain containing 3)
- SERPINE1 (serpin family E member 1)
- CAMK1D (calcium/calmodulin dependent protein kinase ID)
- LOX (lysyl oxidase)
- FTH1 (ferritin heavy chain 1)
- APBB2 (amyloid beta precursor protein binding family B member 2)
- CDH13 (cadherin 13)
- STC1 (stanniocalcin 1)
- FTL (ferritin light chain)
- ITPR1 (inositol 1,4,5-trisphosphate receptor type 1)
- GLCCI1 (glucocorticoid induced 1)
- MAP1B (microtubule associated protein 1B)
- PDE4D (phosphodiesterase 4D)
- HSPA5 (heat shock protein family A (Hsp70) member 5)
- PITPNC1 (phosphatidylinositol transfer protein cytoplasmic 1)
- TIMP1 (TIMP metallopeptidase inhibitor 1)
- RPLP1 (ribosomal protein lateral stalk subunit P1)
- AGAP1 (ArfGAP with GTPase domain, ankyrin repeat and PH domain 1)
- AHNAK (AHNAK nucleoprotein)
- TFPI2 (tissue factor pathway inhibitor 2)
- ERO1A (endoplasmic reticulum oxidoreductase 1 alpha)
- STAT1 (signal transducer and activator of transcription 1)
- TPT1 (tumor protein, translationally-controlled 1)
- GPC6 (glypican 6)
- SAMD9 (sterile alpha motif domain containing 9)
- IMMP2L (inner mitochondrial membrane peptidase subunit 2)
- PHLDA1 (pleckstrin homology like domain family A member 1)
- RNF213 (ring finger protein 213)
- LOC112694756 (uncharaterized LOC112694756)
- NRG1 (neuregulin 1)
- CD44 (CD44 molecule (IN blood group))
- MARCKS (myristoylated alanine rich protein kinase C substrate)
- ZSWIM6 (zinc finger SWIM-type containing 6)
- SYT1 (synaptotagmin 1)
- DPYD (dihydropyrimidine dehydrogenase)
- MSRB3 (methionine sulfoxide reductase B3)
- ZNF804A (zinc finger protein 804A)
- FAM20C (FAM20C golgi associated secretory pathway kinase)
- LOC102724023 (glutamine amidotransferase class 1 domain containing 3B)
- EGR1 (early growth response 1)
- DST (dystonin)
- TNNC1 (troponin C1, slow skeletal and cardiac type)
- CFAP20DC (CFAP20 domain containing)
- MT2A (metallothionein 2A)
- DDIT3 (DNA damage inducible transcript 3)
- SP100 (SP100 nuclear body protein)
- RPL35A (ribosomal protein L35a)
- PARP14 (poly(ADP-ribose) polymerase family member 14)
- PDIA3 (protein disulfide isomerase family A member 3)
- RABGEF1 (RAB guanine nucleotide exchange factor 1)
- TGFB1 (transforming growth factor beta 1)
- IFI6 (interferon alpha inducible protein 6)
- SCD (stearoyl-CoA desaturase)
- INTS6 (integrator complex subunit 6)
- AADAC (arylacetamide deacetylase)
- CA12 (carbonic anhydrase 12)
- NDRG1 (N-myc downstream regulated 1)
- LMAN1 (lectin, mannose binding 1)
- ANKRD28 (ankyrin repeat domain 28)
- GLIS3 (GLIS family zinc finger 3)
- COL7A1 (collagen type VII alpha 1 chain)
- S100A10 (S100 calcium binding protein A10)
- ATG7 (autophagy related 7)
- CLMP (CXADR like cell adhesion molecule)
- ERN1 (endoplasmic reticulum to nucleus signaling 1)
- ARIH1 (ariadne RBR E3 ubiquitin protein ligase 1)
- CDK14 (cyclin dependent kinase 14)
- NTN4 (netrin 4)
- MTSS1 (MTSS I-BAR domain containing 1)
- MAGI2 (membrane associated guanylate kinase, WW and PDZ domain containing 2)
- FBN1 (fibrillin 1)
- HSP90B1 (heat shock protein 90 beta family member 1)
- SUMF1 (sulfatase modifying factor 1)
- NRP1 (neuropilin 1)
- PTMA (prothymosin alpha)
- STXBP5 (syntaxin binding protein 5)
- CUX1 (cut like homeobox 1)
- RAI14 (retinoic acid induced 14)
- NAV1 (neuron navigator 1)
- MAP4K4 (mitogen-activated protein kinase kinase kinase kinase 4)
- HMGA1 (high mobility group AT-hook 1)
- PKM (pyruvate kinase M1/2)
- VCL (vinculin)
- TRPS1 (transcriptional repressor GATA binding 1)
- OSMR (oncostatin M receptor)
- S100A6 (S100 calcium binding protein A6)
- MX2 (MX dynamin like GTPase 2)
- PRSS23 (serine protease 23)
- PTGS2 (prostaglandin-endoperoxide synthase 2)
- NLK (nemo like kinase)
- LGALS1 (galectin 1)
- TMSB4X (thymosin beta 4 X-linked)
- LRMDA (leucine rich melanocyte differentiation associated)
